Organism: Homo sapiens
Source: BioGRID ORCS
Library: SAM v1 (Zeomycin) (CRISPRa, activation, SAM (NLS-dCas9-VP64/MS2-p65-HSF1))
Format: Pool, negative selection
Genes scored: 300
Analysis: RIGER
Study: Konermann S (2015), PMID 25494202

Hits (299):
CDKN1A, MXI1, STRBP, ZNF619, SPANXB1, NIBAN2, ARPP21, NFATC1, ADAMTS12, SYNCRIP, DUSP9, JUNB, YAF2, SLC19A1, MYBL1, MEX3A, TRIB1, CHST8, ENOX2, RNPEP, GRB10, NKX2-1, RTF2, PRKAG2, DUSP5,
CPEB4, PRAME, ZNF583, NTRK2, MEIS3, CRY1, GPR137B, TTLL12, EEF1A1, SPNS2, BAG1, PRDM1, ASPNAT, HSD17B8, GALNT7, WNT3A, TGFBR2, RBM47, LOXL4, JADE3, TMSB4Y, CHPF, MSRB3, ZNF641, DUX4L2,
BLOC1S2, CYRIA, AUP1, CDKN1C, SLC1A1, ASB10, WNK2, ITGA5, NFIC, KLK11, WDR91, S100A13, PXDC1, NDNF, BRI3, TMEM220, DUSP14, NAA35, ZNF395, MIA3, KCNK10, IGF2BP3, ATP6V0A1, POU3F3, LMNA,
LHFPL3, ZNF665, DYM, KLHL8, WNT7A, SEC61A1, TCF7L2, GPRASP2, CACNA1C, INO80, MEX3C, ERG, ESPL1, KLF2, COL1A1, RCC2, PAK1, GALNT13, TMCC3, WDR45B, RNF111, BCL3, FAM110B, LATS2, GRTP1,
ASCC3, SPIRE2, BIVM-ERCC5, HOXC13, SKI, HEXD, BTG2, EID2B, NELL2, CELF1, FXYD1, GATA1, GPAT4, PDGFRB, EFHB, OTX1, CLIC1, GNAO1, TSPAN5, GLB1, PHF2, MIIP, BFSP1, PKDCC, UCN3,
AKAP11, STK3, DOT1L, CRHR1, PLEKHO1, ANKEF1, EBF2, COPE, USP28, KMT2B, RIMS4, ADAMTS7, FAM9A, EPHA2, REEP6, SIAH1, FPR2, AVL9, SP3, PCNX3, SHROOM4, HNRNPAB, CACNA2D1, FGFRL1, SHB,
CA2, CAMK2N1, ARHGAP4, CPLX2, HOXC11, ITM2C, TRNT1, DNAAF2, GCC2, TTC9, IFT81, PLEKHF1, SPMIP5, KIAA0753, WDR89, CRCP, ADRA1A, TXLNG, ANKZF1, EFHD2, SERPINI1, MIB1, MEAF6, HLCS, ING2,
PYROXD2, PPARGC1A, ANKRD30A, BTBD2, IGSF8, DIPK1C, PAXIP1, PAOX, ZNF667, TCF3, IMPA2, UBE3D, SPATA31A1, SLCO4A1, PAPOLB, RHOBTB2, WWC1, MLXIP, MSH6, TEX28, TLR7, TBC1D22A, COBL, ZBTB40, EBAG9,
BHLHE23, CCNE1, FOSL2, KANK1, UBE2G1, CTSZ, PIK3R1, PLCD1, CFHR1, EAPP, FOXN2, NRXN3, PRRG4, AURKA, POLR2I, TEX38, SNRPF, FZD6, CHRDL2, CAMK1D, TSPAN4, ZNF514, CTAG1A, TSPY1, DENND10,
PHF23, NRDC, UBR5, GTPBP10, PLEKHM3, TMEM181, ANKRD44, SULT4A1, PDGFC, CDYL, CDC42EP2, KCNMB3, FOXI1, FHL1, JRK, FAM110C, NPEPPS, CNKSR3, SYNGR1, LIG1, UCK1, PLEKHG3, SHANK2, SYNGR2, FRMPD2,
SCAP, RGS22, GALNT18, GPAT2, TRIM6-TRIM34, AJUBA, DRC4, PLXNA2, RPN2, RBMX, FOXF2, ARHGAP31, PNMA5, SLAMF6, H3C12, HHAT, KCNC3, PFKM, CDHR5, GABRB3, POLR1D, TTYH2, TMEM198, NRP2, UBE3B,
ZNF618, PYGO1, SLFN11, LONRF3, TSPAN17, STARD8, HJV, LTBP1, ENKD1, PIGP, CHTF8, EHD2, ST6GAL1, ZNF527, SLC22A17, CYBC1, POLR2G, WDR88, USP32, CTNNA2, LCOR, HDAC9, WNT7B, LRRC4B

Screen: Gene activation decreases fitness in A-375
Cells: A-375 (Melanoma Cell Line)
Setup: Timecourse, 21 Days
Phenotype: cell proliferation
